# CPC019 MCF7 6H-BRD-K32101742-10.0

Organism: Homo sapiens
Source: Enrichr library LINCS L1000 Chem Pert
Set type: genes differentially expressed after treatment with a drug or compound
Resource: https://clue.io/

Up-regulated or higher (37):
ADAR, ADH5, ANKRA2, APMAP, ARMH3, ASB4, ATG3, ATP6V1C1, B4GALT7, CACNB1, CASP1, CD24, COPS8, DCC, HLA-DQA1, HLA-DRA, HMBS, HTR1B, IDI1, IL6ST, INF2, ITCH, ITGA4, KLHL22, MAPKAPK2,
NPHP1, NR3C1, NUS1P3, PNLIPRP2, PPP2R5D, PRKCH, RECK, RELB, SLC27A3, TBC1D1, ZWILCH, ZWINT

Down-regulated or lower (45):
- AAK1 (AP2 associated kinase 1)
- ABCC6 (ATP binding cassette subfamily C member 6)
- ABCC8 (ATP binding cassette subfamily C member 8)
- ADARB2 (adenosine deaminase RNA specific B2 (inactive))
- ADCK2 (aarF domain containing kinase 2)
- ADGRB1 (adhesion G protein-coupled receptor B1)
- APBB2 (amyloid beta precursor protein binding family B member 2)
- ARTN (artemin)
- ASIC2 (acid sensing ion channel subunit 2)
- ATP2A3 (ATPase sarcoplasmic/endoplasmic reticulum Ca2+ transporting 3)
- ATXN2L (ataxin 2 like)
- BAHD1 (bromo adjacent homology domain containing 1)
- BMP2K (BMP2 inducible kinase)
- CALM1 (calmodulin 1)
- CASP10 (caspase 10)
- CCR9 (C-C motif chemokine receptor 9)
- CDK13 (cyclin dependent kinase 13)
- CEACAM1 (CEA cell adhesion molecule 1)
- CEP72 (centrosomal protein 72)
- CMC2 (C-X9-C motif containing 2)
- DNAH3 (dynein axonemal heavy chain 3)
- DNAJA2 (DnaJ heat shock protein family (Hsp40) member A2)
- DNTTIP2 (deoxynucleotidyltransferase terminal interacting protein 2)
- EIF4B (eukaryotic translation initiation factor 4B)
- GM2A (ganglioside GM2 activator)
- HAX1 (HCLS1 associated protein X-1)
- HBB (hemoglobin subunit beta)
- IDE (insulin degrading enzyme)
- KIF14 (kinesin family member 14)
- KLHL20 (kelch like family member 20)
- NMT1 (N-myristoyltransferase 1)
- NTRK2 (neurotrophic receptor tyrosine kinase 2)
- NUDCD3 (NudC domain containing 3)
- PLEKHH3 (pleckstrin homology, MyTH4 and FERM domain containing H3)
- PLXDC1 (plexin domain containing 1)
- POLR1HASP (POLR1H antisense, pseudogene)
- SPPL2B (signal peptide peptidase like 2B)
- VIPAS39 (VPS33B interacting protein, apical-basolateral polarity regulator, spe-39 homolog)
- ZNF862 (zinc finger protein 862)
- ZNF91 (zinc finger protein 91)
- ZNF93 (zinc finger protein 93)
- ZPBP (zona pellucida binding protein)
- ZRSR2 (zinc finger CCCH-type, RNA binding motif and serine/arginine rich 2)
- ZSCAN12 (zinc finger and SCAN domain containing 12)
- ZYX (zyxin)
